# 6hr aspirin

Organism: Rattus norvegicus
Source: Enrichr library TG GATES 2020
Set type: genes differentially expressed in rat or human cells and tissues after a compound
Resource: https://toxico.nibiohn.go.jp/english/

Genes (506):
Timm8a1, Pde8a, Hsdl2, Acot2, Tslig2, Cyp3a18, Fxyd1, Arhgef3, Zfp292, Tob2, Lrrfip1, Zfp68, Pptc7, Idi1, Lgalsl, LOC134484068, Hycc2, Tp53i13, Klf9, Slc25a33, Sptssa, Zkscan3, Slc25a15, Nfe2l2, Pak1ip1,
Cux2, Slc6a9, Ube2h, Antxr2, Pmm2, Tpst1, Arhgap42, Alad, Ppp1r3b, Dtx4, Myo1b, Ccdc86, Sqle, Por, Ints2, Pex11a, Dbt, LOC100909928, Hacl1, Ppil4, Ablim3, Slc13a4, Itpr1, EIF3J1, U2af1,
Smim1, LOC100912041, Psat1, Spice1, Dnaaf10, Ccnd1, Edem1, Srebf2, Sclt1, Pmepa1, Tmem39a, Higd1a, Ube2g2, Prxl2a, Id2, Cks1b, Msmo1, Atp8b1, Slc2a5, Ephx2, Slc38a2, Ppm1k, Otud6b, Atp1b1, Pdcd4,
Eif2s1, Hdhd3, Coq10b, Mysm1, Aco2, Gpkow, Mrpl47, Gna14, Pde4b, Irs2, Bkgd, Dmac2l, Fmo3, Rapgef4, Phtf2, Pabpc1l2a, Dst, Myd88, Nsdhl, S1pr2, Prelid3b, Zcchc8, Tdp2, Bfar, Golim4,
Cgn, Ppif, Dab2, Hivep1, Rab40b, Frat2, Adh4, Fdft1, Sec16b, Eif2b3, Cyp4a3, Nfkbiz, Tob1, Klhl18, Cd320, Zkscan5, Cyp4a1, MOBQ4, Man1b1, Ctps1, Mmachc, Fbxl17l1, Pm20d2, NAIP3, Mmd2,
Bnip3, Nucb2, Rabep1, Mga, Zdhhc23, Hectd2, Atp6v0a2, Scly, Dhx9, Tmem64, Hmgcs1, Taf1, Phf6, Chmp1b, Rdh14, Tmem39b, Ugdh, Hnrnpdl, Nip7, Cpsf6, Zfp385a, Lepr, Cgrrf1, Aspg, Ttpal,
Dhrs3, Pigp, Slc35a3, Spring1, Rilpl2, Tuba4a, Fads1, Ralgapa1, Ubac1, Wdr12, Chd7, LOC100909491, Aqp8, Dcun1d2, Srsf1, Irx1, Rbm27, Rell1, Faxdc2, Srxn1, Tbc1d15, Spire1, Ttc3, Mif, Ubr7,
Fam180a, Abtb3, Prkaa1, Mrpl49, LOC100912606, Lsm8, Fgf21, Naa15, Dnajb9, Mbtd1, Tubb2a, Ndufaf4, Uros, Polr3a, Hdip1, Wasl, Ppp2ca, Cep57, Pla2g5, Hmgcr, Tomm20, Tmem131, Crat, Pim3, Snx11,
Ankrd28, Foxo1, Eif2ak2, Mst1, Hspa14, Ech1, Lrp5, Fam216a, Tmem161b, Slc43a1, Cxcl1, Khdc4, Crebrf, Spdya, Wdfy1, Nop58, Chic1, Tent5a, Abhd15, Prmt5, Abhd13, Slc41a3, Mecom, Capn1, Cblb,
Sh3glb1, Irak3, Smarcd2, Sds, Tcf7l2, Palm2akap2, Pnisr, Fbxo30, Pi4k2a, Eif4ebp3, Cpt1a, Cebpz, Odc1, Tpr, Klf15, LOC100913005, Gar1, Esrrg, Ier3, Idh3a, Nudt4, Osgin2, Adra1b, Acmsd, Nostrin,
Tmem38b, Ccar1, Heatr1, Crebzf, Pdk4, Ndrg4, Ppargc1a, Acly, Pcsk9, Socs3, Cct8, Prps2, Rhobtb3, Tbc1d31, Trim24, Dhfr, Anks4b, Cyp2j3, Prpf39, Fam32a, Aass, Tulp3, Cmya5, Esf1, Amn1,
Adamts9, Kifc3, Ccng1, Them4, Lpin2, Insig1, Echdc1, Gpcpd1, Tmem106b, Dimt1, Tnfaip8l1, Kank2, Flad1, Pnn, Srgap2, Sgf29, Mgat4b, Paip2b, Slc29a1, Eif5b, Nr2c1, Leng8, Asl, Thoc5, Zfp869,
Rnmt, Sdsl, Tmcc3, Fastkd5, Mid1ip1, Eepd1, Shf, Gde1, Cptp, Arrdc3, Atad3a, Gabarapl1, Slc25a32, Deptor, Gfra1, Rab3gap1, Ak4, Cpne8, Junb, Pmp22, Bcar1, Rtn3, Btg2, Trmt61a, Tmem86a,
C10h5orf15, Stat3, Sqstm1, Reps2, Hsf4, Ctsl, Tat, Xiap, Timm9, Mapkapk2, Mcrip2, Ptger3, Timm10, Socs5, L3hypdh, Tmed5, Rbms1, Pank3, Hamp, Smad7, Mme, Tnfsf13, RBM12B1, Utp15, Pla2g12a,
Il6r, Hs2st1, Rab30, Ddx21, Foxn3, Noct, Zfp955a, Nr1h4, Serpina7, Gas5, Zfp280d, Kank1, Sfpq, Cyp26a1, Slc7a2, Ddx60, Papss2, Tmem67, LOC100911506, Eif1a, Clic4, Whamm, Wsb1, Lrp3, Cdkn2aip,
Arhgap6, Trmt6, Adamts7, Gmps, Vwa8, Elapor1, Trib1, Kdm5a, Alas2, Nampt, Cnn3, Mlxipl, Gadd45b, Atf4, Arhgef19, Slco1a4, St3gal1, Nr0b2, Fabp4, Tubb4b, Nnmt, Luc7l3, Gclc, Sorl1, Snap29,
Asf1a, Utp20, Esr1, Ppfibp2, Osgin1, Plscr1, Slbp, Pspc1, Arsk, Eci1, Chlsn, Tasor2, Pdcl1-ps1, Slc25a23, Fabp5, Gucy1b2, Ubl4a, Mt2, Cacna1f, Cyp17a1, Pno1, Fdps, Ell2, Inhba, Fitm2,
Spon2, Gpat4, Ripk2, Rnf139, Tkfc, Dhdds, Ca3, Slc16a6, Cobl, Cpt2, Shank2, Sdc4, Plpbp, Retreg1, Slc26a1, Gclm, Wasf1, Bud23, Trim2, Noc2l, Acaca, Pdzd8, Stard4, Rbm47, Tsr1,
Nsmce3, Lenep, Kif21a, Dcaf13, Hmgn3, Bcl3, Eef1e1, Sik2, Nat8, Prpf4b, Tomt, Alg12, Hes6, Adora1, Pde4dip, Cars1, Zfp568, Khdrbs3, Got1, Zfp612, Ablim1, Slc16a10, Parpbp, Acot12, Supt20h,
Fasn, Adh1c, Prpf38a, Ly75, G0s2, Ube2d3, Trim47, Hccs, Morc2, Clec14a, Abcb1a, Azin1, Uqcc1, Otub2, Tsc22d1, Stk4, Mbnl2, Nifk, Fbxo5, Slc49a4, Zbtb48, Inhbe, Hipk2, Nectin2, Heatr3,
Cd46, Nbn, Nfe2, Spast, Smoc1, Shq1
